Gene set: BC-75-CK91_10uM
Species: Homo sapiens
Database: Harmonizome dataset NIBR DRUG-seq U2OS MoA Box Gene Expression Profiles
Description: Dose=10uM, 2-Methoxy-6-[[2-[4-methyl-3-(methylamino)anilino]pyrimidin-4-yl]amino]benzenesulfonamide, ZAP70 Kinase Inhibitors;ALK Inhibitors targeting ZAP70, SYK (Novartis, 11589703)
Link: https://pubchem.ncbi.nlm.nih.gov/compound/11589703
Set type: drug perturbation
Association: gene-drug perturbation associations by differential expression of gene following drug perturbation
Measurement: gene expression by RNA-seq

Increased expression (110):
MT2A TIMP1 TMSB10 RPLP2 RPL37 UBA52 RPL19 FAU RPS17 RSL24D1 NME1-NME2 NME1 RPS21 PRDX5 RPL35 TGM2 RPS27A GLRX UQCRQ KRT18 RPL38 RPS12 RPS24 RPL32 MYL12B
RPL12 COX6B1 RPL41 RPL31 EIF3K RPL27A RPL9 SNRPD2 ELOB SSR3 RPL26 SAA2 RPL36 PFDN5 PSMB1 UPP1 MT1E TSTD1 RPS15 PFDN2 KISS1 RPS29 PCNA UQCRFS1 MRPS17
CCND2 VSTM1 TSEN15 VGF RPL22 BOLA2B EIF4EBP1 SSR4 ATP6V0B ATP5MF RPL22L1 RPL7A NDUFC2 CLMB GSTO1 GDF15 RPLP1 NBEAL1 RACK1 CDPF1 BEST1 PSMB3 TOMM5 RPS23 NQO1
PHGDH SHC1 NDUFB9 GSTP1 CHURC1-FNTB TMA7 DMAC1 RPL39 BTN3A3 UQCR10 HMGA1 ATP5MG SNU13 S100A6 EIF3D MRPL15 CD63 POLR2L RPL34 ANXA1 TRPV2 SYPL1 PSMB7 SCG5 RPL28
MYL12A GGT1 RPS13 FTH1 MRPL13 MTLN RPL23 CSTA COX6A1 SYTL3

Decreased expression (68):
- NFKBIA (NFKB inhibitor alpha)
- RPL11 (ribosomal protein L11)
- RXYLT1 (ribitol xylosyltransferase 1)
- MAGED1 (MAGE family member D1)
- TARDBP (TAR DNA binding protein)
- PPDPF (pancreatic progenitor cell differentiation and proliferation factor)
- MYL6 (myosin light chain 6)
- TPM1 (tropomyosin 1)
- COL1A1 (collagen type I alpha 1 chain)
- RPS14 (ribosomal protein S14)
- LRRC37B (leucine rich repeat containing 37B)
- TMSB4X (thymosin beta 4 X-linked)
- CPA4 (carboxypeptidase A4)
- SF3B6 (splicing factor 3b subunit 6)
- WNT11 (Wnt family member 11)
- PDLIM1 (PDZ and LIM domain 1)
- EEF1A2 (eukaryotic translation elongation factor 1 alpha 2)
- RBPJ (recombination signal binding protein for immunoglobulin kappa J region)
- KPNB1 (karyopherin subunit beta 1)
- HSPB1 (heat shock protein family B (small) member 1)
- ZSCAN29 (zinc finger and SCAN domain containing 29)
- CLU (clusterin)
- PDXK (pyridoxal kinase)
- CMTM3 (CKLF like MARVEL transmembrane domain containing 3)
- SCD (stearoyl-CoA desaturase)
- PFDN1 (prefoldin subunit 1)
- EDN2 (endothelin 2)
- AP1M2 (adaptor related protein complex 1 subunit mu 2)
- ALDH9A1 (aldehyde dehydrogenase 9 family member A1)
- DPYSL3 (dihydropyrimidinase like 3)
- SAV1 (salvador family WW domain containing protein 1)
- DCAF7 (DDB1 and CUL4 associated factor 7)
- UBAP2 (ubiquitin associated protein 2)
- SSC4D (scavenger receptor cysteine rich family member with 4 domains)
- KRT80 (keratin 80)
- DAND5 (DAN domain BMP antagonist family member 5)
- PMEPA1 (prostate transmembrane protein, androgen induced 1)
- CTSL (cathepsin L)
- HDAC5 (histone deacetylase 5)
- CA12 (carbonic anhydrase 12)
- TUBB (tubulin beta class I)
- NREP (neuronal regeneration related protein)
- ERG28 (ergosterol biosynthesis 28 homolog)
- COL16A1 (collagen type XVI alpha 1 chain)
- GFM2 (GTP dependent ribosome recycling factor mitochondrial GFM2)
- RHBDL3 (rhomboid like 3)
- LRRN1 (leucine rich repeat neuronal 1)
- KDM1A (lysine demethylase 1A)
- ZCCHC24 (zinc finger CCHC-type containing 24)
- NONO (non-POU domain containing octamer binding)
- ABHD12 (abhydrolase domain containing 12, lysophospholipase)
- FSTL1 (follistatin like 1)
- MCM3 (minichromosome maintenance complex component 3)
- PINK1 (PTEN induced kinase 1)
- LMCD1 (LIM and cysteine rich domains 1)
- MAB21L4 (mab-21 like 4)
- DHRS2 (dehydrogenase/reductase 2)
- PKM (pyruvate kinase M1/2)
- KRT81 (keratin 81)
- OSMR (oncostatin M receptor)
- RNF11 (ring finger protein 11)
- ARL4C (ARF like GTPase 4C)
- C1orf216 (chromosome 1 open reading frame 216)
- BRF2 (BRF2 general transcription factor IIIB subunit)
- TGFBI (transforming growth factor beta induced)
- HAPLN1 (hyaluronan and proteoglycan link protein 1)
- ASIC1 (acid sensing ion channel subunit 1)
- CNN1 (calponin 1)
